CTNNB1 (DataSet_03_059)
Homo sapiens, KnockTF

Method: differential expression after knockdown or knockout of a transcription factor or cofactor; direction is not given

Most changed genes, in the source's order (500):
CTNNB1, MATN2, NPPC, DHRS2, CENPE, BTG3, ARHGAP11A, OSR2, EPS8, HSD3B2, BRCA1, CDC25C, CDC6, APOBEC3B, SI, KIF20A, CDH3, CCNA2, PEG3, MTMR9, EXO1, PAEP, PRIM1, CBX1, CYP27B1,
RELN, TAGLN, KDM3A, MMP13, SERPINI1, DTL, MXI1, GLIPR1, MKLN1, TFPI, LRRN1, CD302, ABCG1, MX2, GZMA, HSPD1, DSCC1, SIX1, PLCB4, NIPSNAP3A, ALCAM, PAQR9, ATF3, HSD17B6, ITK,
TRPV5, ZAP70, MAGEA11, HPRT1, WDHD1, MT1B, MANEA, PPP1CB, CENPQ, MMD, HSD3B1, TARP, CHAF1B, RECQL, PMAIP1, MYOZ1, RBM6, ACTG2, GLI3, SRCAP, GSTA2, INPP4B, MYCN, FERMT2, SOX4,
SYT1, SERPINB5, FAS, CYP3A4, PSMC3IP, LOX, MYC, APOD, ATAD2, SEMA5A, CLK1, NUDT5, SMAD7, HNRNPA1, TSHB, UBE2E2, IGF1, KRT6C, ENPP5, EXTL2, FKBPL, GPC1, DSC2, SEC14L1, ODC1,
LIG1, SPDL1, MRPL39, PAQR7, PRKAR2B, LRRC31, STAT3, IFNA21, EMP2, TRPV6, PDHA1, SLC22A1, COL7A1, TNFAIP8, PCDH11X, ITGA3, SLC12A1, SENP1, GCG, TRPC1, FABP2, RAN, PDE9A, ATF4, MAP3K8,
H2AC13, BARD1, MPZL1, NFIX, SMPD1, PTPN11, KRT8, KDM5D, LRRFIP2, COPS7A, DDB2, CYP3A7, TMC6, SYNJ1, RB1, LAMA4, IGFBP3, KLF10, PRAME, OXTR, RPL13A, NPC1, ERO1A, LONRF1, PHLDA2,
ZSCAN26, LPGAT1, TIMP1, RND3, STAR, ENO2, SMAD6, MAPT, ADORA2B, SMARCA2, ZNF184, FGL2, MME, ANXA2, SCNN1A, NSD2, VEGFB, PPIC, RAD50, IL1RN, ABI2, CXCL8, TLE1, INSIG1, EPHA1,
COPS3, TMEM39A, TGIF1, C1orf21, SLC15A2, PSMD14, RACK1, MOCOS, ATP2B4, CDK4, PLPP1, CBX3, SMARCE1, ACSL3, ABR, MXD1, JUND, AFF1, H2AZ1, KLK2, ITGB5, PCSK6, MED1, CYP19A1, PRDX1,
ZNF267, SLC38A2, PSMA5, MUC20, JUN, ATP2A1, CDK8, MED21, SREBF2, SRD5A1, RBMX, TCF4, EXT1, GALK2, PSMA1, ITGAV, SNX1, HMBS, UQCRC2, SNX25, PA2G4, CCT4, MLLT3, GABRB3, EIF2S2,
DECR1, SLC16A6, RBAK, ACTN2, EIF2S3, NCOA2, MID1, TRPM8, PTPN12, SDCBP, RAD54B, CYP7A1, NEFL, GEM, ZNF76, PDGFRA, RPLP0, PPP2R2A, SPP1, COX5A, PGRMC1, NAT1, UBE2V1, TUBGCP3, MAP4K5,
EPHA3, PSMA6, LOXL2, FKBP5, AKR1D1, HSPA2, SLC9A6, COL16A1, MARS1, FUCA1, TAF9, NUP58, SFPQ, CPD, APP, NUCB2, DNTTIP2, KAT5, ABCC1, HSD17B10, HSPA8, HTATIP2, HSD17B2, NMI, MAZ,
INPP5D, CDC25B, YWHAH, LMO2, NCOA7, SLCO1B3, ACAT2, HLA-E, SEPTIN7, SPDEF, MDH1, GATA2, MTDH, AIMP1, MRPS6, RNF2, RCAN1, XPC, ENPP1, UXT, LRPAP1, STXBP1, HSP90AA1, NET1, MRPL33,
MAPK6, COPS2, UBE2B, SEC61B, PAWR, PIK3CG, HEY2, NMB, KDM1A, CYP1A2, KTN1, PIAS2, IPO5, RARA, SMARCC2, CIRBP, NDRG1, CDKN1A, RBPJ, PRKACB, BMPR1B, TMF1, MAPK15, BCHE, WDR77,
KRT4, PITPNB, COMT, DLG4, EIF1, GCSH, HIVEP3, PIAS3, ZNF195, LAMC1, TRO, PPIA, RNF182, UBE2K, IDH3B, TRA2B, MICAL1, OTUD4, CCT7, HES6, TFRC, AKR1C1, HEY1, ASRGL1, SSR3,
FMOD, LMAN1, DYNLT3, LATS2, NCOA4, SLBP, CAV1, SMARCA4, MEST, LAT2, TACR3, ETV1, NFIL3, GOLIM4, PTPN9, ALAS1, HSPA4, CYP11A1, SNAP25, SNU13, DUSP4, ECM1, SUOX, NFKB1, MCCC2,
TRPS1, AGR2, C1orf116, GRB14, AATF, TFF2, UGT2B15, TNRC6B, SLC12A2, KHDRBS1, WAS, IFIT5, CEBPG, XBP1, CRIP1, GALNT3, SSB, DNAJA1, AP3S1, MKRN1, PGM2, NELFCD, MACROD1, NRIP1, CACNB3,
ELL2, CALCRL, MYLK, KRR1, CYP24A1, ST7, ETV6, PSPC1, WRN, RALB, XRCC6, DDC, GFER, TWF1, HERC1, PIK3CB, PDE7A, COL4A1, GTF2E2, NCOA3, ROR1, NFIA, GAK, ARID1A, CDR1,
MAP4K1, KRT18, THOC1, NF2, TNK2, ERGIC2, GSK3B, THRA, SDHA, PSMC3, ID1, PAQR5, RCHY1, SMARCD3, MGAT2, HIP1, CBLB, CLDN12, PML, FCER2, HYAL3, AKR1C3, APC, AIF1, GAPDH,
NDUFA9, CDC37, ADAM9, ADCYAP1, HADHB, XRCC5, PTEN, SLC4A3, NPAT, ADAMTS1, PPIB, TMPRSS2, BTD, FN1, CITED2, HSF1, PXN, MAF, KCNAB1, MAPKAPK3, SLC29A2, BLVRA, PAQR6, FOS, EIF3I,
CLGN, USP14, MAK, SMC6, NAE1, AGPAT2, RBBP6, ADH5, UCHL5, KLK4, PPARGC1A, DDT, HK1, KDELR2, RCN1, RAB6A, ICAM3, CFHR4, INHBB, FLOT2, ACP3, GOLGA1, PYGB, LSS, SRP19
